Spatially Constrained Bolsters Sustained GSE115550 1
Homo sapiens, Enrichr library RNAseq Automatic GEO Signatures Human

Study: GSE115550
Set type: genes differentially expressed between conditions of a GEO RNA-seq study

Up-regulated or higher (250):
MTHFR, RP11-814E24.3, USP45, CNOT4, EEF2, IFT52, HOMEZ, FOS, HMGCL, HAGH, THAP8, ASF1B, GOLGA2P7, LMO2, MINPP1, THUMPD3, EIF4EBP2, GPS2, ZNF862, CPD, TENT5C, STOML1, NIPSNAP2, IER3, GPR146,
KIDINS220, H2AJ, RHEBP1, XPC, ZSWIM8, DENND10, VIM, BRD2, CALML6, IZUMO4, MRNIP, RCOR1, SAP30, DCPH1, PRMT2, KIAA0319L, DIABLO, MORN1, IL18, TULP3, TUBB4B, UROS, SPTAN1, LUC7L, GOLGA6L9,
RIOK1, UEVLD, ADI1, NAXE, DENND4A, PI4K2B, PIGX, SECISBP2L, H3-3A, FBXO42, MPP7, MICU2, OSR2, PKD2, CIRBP, SERTAD1, TAF9, AK3, LRRC37A, RSPH3, HIBADH, HDHD2, MAP3K3, ID1, TLN2,
EPB41L5, ABCB10, LIN37, TTLL1, PPP1R10, SIRT1, AC004381.6, CCDC126, MTFMT, CPT2, AK6, GJA3, BBS1, SURF1, GPR82, EIF5A2, CCDC17, KDM7A, CAT, RNF40, ODF2, SH3BGR, H1-0, SESN1, WDR25,
HEMK2, TSG101, GSS, RALGAPA2, YEATS4, ARSD, TRNP1, TPPP, GALNT1, UBE3B, KLHDC2, WDR91, MAP3K9, TIMMDC1, ENC1, PABIR1, COQ5, SLC6A20, CBX5, FARP2, RETSAT, BNIP3L, HPD, AASDH, STAB2,
TUFT1, NEU1, NUDT15, TCAF1, DENND6A, TEP1, TSPAN11, KIF3A, AC093724.2, HEATR5A, SEC31B, PLEKHH1, SMIM10L1, LSMEM1, BAIAP2, CEP85, TNFSF9, KIAA1958, RP11-56B16.2, MYL5, RRM2, SWI5, NBPF1, ROPN1L, TLCD1,
SLC66A3, CHP1, PLPP1, PPP1R12B, ENDOD1, NUDT7, METTL25B, ZNF445, ACSF2, TEX30, SRD5A3, CLTCL1, DHRS2, PAPSS1, TSPAN3, KANSL3, FAHD1, GGCX, TAOK3, TP53I3, DACT3, APLP2, FAM220A, ANAPC16, MARCHF3,
NADSYN1, THEM6, HDAC3, RRM2B, EPAS1, COG4, LRRC28, RAB28P5, CMTR1, DCAF10, H6PD, FXR2, CLGN, VPS16, PCYOX1L, ENY2, FAM53C, OAZ1, NFIL3, EEF1D, RNASEH2C, ZFYVE1, LINC03124, UBE2SP2, PMS2P7,
CDKN1A, UBE2D4, H2AZ2, GGPS1, TWSG1, UBR3, RABL2A, FBXW8, GBE1, ZXDC, ARFGAP3, IDI1, SNX19, HIF1AN, SPECC1L, CDK19, AKR7A2, RNGTT, FAM234A, PYGB, GADD45B, EGR1, SLC60A2, HABP4, PDK3,
AFDN, CLBA1, TCAF1P1, CEP68, H2AC25, SOCS3, RNF141, SLC25A30, ARL17A, TIAM1, ADGRG5, UNC13B, STX12, WDR27, ERLEC1, ESYT2, TNFRSF11A, TBC1D24, SAYSD1, KLHL22, ABCD3, ZNF76, SOX10, TESK2, EID2B

Down-regulated or lower (250):
ABHD14A, AC108463.2, ACTR3, ADAM19, ADAMTS10, ADAMTS5, ADAP2, ADGRE1, ADGRG1, ALPK2, ANP32E, AOX1, APBA2, APOL6, ARHGAP18, ARHGEF34P, ARHGEF35, ARHGEF39, ASPRV1, ATP6V0A4, BATF2, BCL11B, BEND3, BEST3, BNIP1,
BTN3A2, C10orf55, C19orf12, C22orf42, CARD6, CASP4, CC2D2A, CCBE1, CCDC198, CCDC28B, CCDC50, CCL20, CD163L1, CHST10, CILK1, CKLF, CLDN1, CLIC1, COA7, COL13A1, COL17A1, COL4A1, COL8A1, COQ3, CRACR2A,
CSF1, CSGALNACT1, CTPS2, CXCL2, DAB2, DCDC2, DDX60, DLG3, DUX4L37, EDN1, EEF1AKMT3, ELOVL6, ENHO, EPB41, ERAP2, ERRFI1, ESRP1, F11R, FAM81A, FGD3, FGD6, FGF1, FLT3LG, FRMD6, GABRG2,
GALNT18, GALNT6, GBP1, GBP3, GLDC, GP6, GSAP, GTF3C6, HDGF, HFE, HMGA2, HNRNPLP2, HORMAD1, HOXA10, HOXA4, HSF2BP, HSPA1L, IFIH1, IFNLR1, IKBKE, INTS3, ITGA10, ITGAM, ITPKB, JADE2,
KALRN, KBTBD11, KCNJ5-AS1, KIAA0040, KIF26B, KLF7, KLHDC7A, KLHL14, KRT15, KRT34, KRT7, KRT8P12, L3MBTL3, LAT2, LRRC8D, LST1, LTB, MANSC1, MAPKAPK3, MEAK7, METAP1D, MGST1, MLKL, MLLT11, MLX,
MPZL3, MRAP2, MRPL15, MTMR11, MUS81, MYO19, MYT1, NABP2, NAGPA, NLRP3, NMB, NME6, NREP, NUAK1, NYAP1, OR2A9P, OSR1, PADI1, PADI2, PADI3, PARP12, PARP2, PARP9, PCDHB2, PCDHB9,
PDZD2, PGPEP1, PHF11, PHF14, PIK3AP1, PLA2R1, PLAT, PLD6, PLEK2, PLEKHA2, PLIN2, PMP22, POLE2, POLR3G, PRAME, PRKCE, PRRG4, PRSS23, PSD4, PSG1, PSG9, PSMB8, PTPRU, PYROXD1, QPCT,
RAB19, RAD51D, RCAN1, RCC2, RGS3, RHOQ, RNF125, ROM1, RP11-147I3.1, RPL13AP20, S100A2, SENP3-EIF4A1, SERF1A, SERPINH1, SERTAD4, SFXN4, SGK2, SHLD1, SIX4, SLC16A9, SLC18B1, SLC6A9, SMAD1, SMYD2, SNUPN,
STK31, STYK1, SULT2B1, TAFA3, TBC1D30, TESMIN, TFPT, TFR2, TGFB2, TGFBI, TGFBR2, THBS1, TIFA, TK2, TLR3, TLR6, TMCO4, TMEM254, TMEM267, TMT1B, TOMM40L, TPM4, TRANK1, TRIM16, TRIM38,
TSC22D3, TSHZ1, TUBBP1, UFC1, UNC50, VASH2, VEPH1, VSTM1, WDR12, WNT3, WSCD1, WTAPP1, WWTR1, ZBED2, ZBTB12, ZBTB18, ZBTB2, ZBTB47, ZFP64, ZHX2, ZNF204P, ZNF32, ZNF467, ZNF621, ZNF815P
